Organism: Homo sapiens
Source: Enrichr library LINCS L1000 Chem Pert
Set type: genes differentially expressed after treatment with a drug or compound
Resource: https://clue.io/

Up-regulated or higher (34):
JMJD6, H2BC21, NRP1, RARRES1, KCNMA1, KDR, ATP2B4, SEL1L3, IGFBP4, GFOD1, SYT1, SCG5, CYP4B1, VAV3, ESR1, ST3GAL5, CNDP2, IFITM1, REEP1, HLA-DRB1, LDOC1, BCL3, CLU, XPNPEP1, H2BC4,
SNAP25, MICAL2, UPK1B, RUNX3, H2BC5, RPL31, SELENBP1, RBP1, IFI27

Down-regulated or lower (83):
AEBP1, ASPM, ASPN, ATAD2, BIRC5, CA2, CCNA2, CCNB1, CCNB2, CCNE2, CDC20, CDC25A, CDC25B, CDCA3, CDK1, CDK2, CDKN3, CENPA, CENPF, CENPU, CEP55, CHEK1, CKS2, DEPP1, DHFR,
DLGAP5, DTL, E2F2, FANCI, FEN1, FOXM1, GDF15, GINS1, GINS2, GTSE1, H2AX, HACD3, HMGB1, HMGB2, KIF11, KIF20A, LMNB1, MCM2, MCM4, MCM5, MCM6, MCM7, MELK, MKI67, MYBL2,
NUSAP1, OIP5, PBK, PCLAF, PCNA, PLK1, PRC1, PSPH, PTPRZ1, PTTG1, RACGAP1, RFC2, RRM2, S100A10, SMC4, SPP1, SPTBN1, STMN1, TACC3, TCEAL9, TCN1, THBS2, TMPO, TMSB15A, TOP2A,
TPX2, TRIP13, TSPAN8, TYMS, UBE2C, UNG, VCAN, ZWINT

Gene list: LJP006 LNCAP 24H-PHA-793887-0.37
